# ERK5-IN-2_SK-MEL-2

Organism: Homo sapiens
Source: Harmonizome dataset Tahoe Therapeutics Tahoe 100M Perturbation Atlas
Set type: drug perturbation
Association: gene-drug perturbation associations by differential expression of gene following drug perturbation
Measurement: gene expression by RNA-seq

ERK5-IN-2 perturbation in SK-MEL-2 cell line (Tahoe Therapeutics)

Increased expression (100):
FMN1, VIM, GAPDH, NAV2, SFTPA2, PABPC1, ENO1, LAMP2, LSAMP, HSP90AB1, CTNNA1, PKM, FNDC3B, LDHA, SPAG9, PGK1, HSP90B1, EEF2, PMEL, EIF1, CCND1, MKI67, SIPA1L1, XRCC6, ICAM1,
TXNRD1, SQSTM1, RAB7A, CENPF, ARL6IP1, NAMPT, YWHAZ, BACE2, RPS6, ERO1A, HNRNPA2B1, TAF15, HSPA5, SPTBN1, NDRG1, AFF4, GALNT2, RHOA, FLNA, ANKRD28, CALM2, CD44, INPP5F, NPM1, NRG3,
CANX, UBC, DYNC1H1, WWTR1, SOD2, MCL1, P4HA1, CLTC, KPNB1, GOLGA4, ANXA2, SSH1, HUWE1, FRMD5, GNAI3, ASPM, ANXA5, MATR3, RPLP1, PRRC2B, TPT1, TBC1D5, HSPA9, CTNNB1, OGA,
TM4SF1, LOC112694756, RPS8, HSPA4, FUS, UBR4, EGLN1, BCAS3, NEDD4L, TOP2A, EPS8, PDIA3, PCBP2, MKLN1, EIF4G2, TSC22D2, G3BP2, RAD21, PRKAR1A, TEAD1, RAPGEF6, ANLN, EP300, MARK3, MAP1LC3B

Decreased expression (100):
IMMP2L, ANKRD1, ANGPTL4, GBE1, MAGI2, ASPH, RASAL2, CFAP20DC, SERPINA3, EHBP1, AKAP12, SERPINE2, ITPR1, IGFBP3, AUTS2, EFCAB13, ARB2A, MAML3, LHFPL2, ANO6, PLAT, WWC1, IFITM3, CNIH3, FAM78B,
DPP6, TNS1, FLNB, NLGN1, NCOR2, CADM1, RNF150, TANC2, ZNF704, GRB10, GALNT18, NAV1, TNNC1, PLEKHA4, SLC8A1, IFIH1, ATP11C, SMAD3, SCARB1, PTPRF, SON, HPSE2, SUMF1, ANO4, COL6A3,
SFMBT2, KCNC4, RAP1GDS1, ENTHD1, SCFD2, FAF1, MSI2, ZNF827, CEP83, HSP90AA1, OGT, AGRN, WNT2B, CHD7, FRMD6, RAD51B, SH3RF1, ZNF841, YOD1, RBMS3, SCMH1, IFI44L, SLC25A37, PPP6R3, HSPA1A,
MLLT3, WDR25, MAMLD1, SOX5, GPATCH2L, MLPH, SMARCA2, WASL, ARHGEF10, DHFR, EPB41, MX2, SAMD4A, DRAP1, MICAL3, RALGDS, OSBPL6, BCKDHB, OSBPL3, FBXW7, PRR16, TBC1D22A, SDC2, IFIT2, TOB2
